Gene set: CPC006 A549 6H-l-690,330-10.0
Species: Homo sapiens
Database: Enrichr library LINCS L1000 Chem Pert
Set type: genes differentially expressed after treatment with a drug or compound
Resource: https://clue.io/

Up-regulated or higher (99):
- ABCD3 (ATP binding cassette subfamily D member 3)
- ABI2 (abl interactor 2)
- ADAP1 (ArfGAP with dual PH domains 1)
- ADH5 (alcohol dehydrogenase 5 (class III), chi polypeptide)
- ADRA2A (adrenoceptor alpha 2A)
- ADRA2B (adrenoceptor alpha 2B)
- AP1M2 (adaptor related protein complex 1 subunit mu 2)
- APBA1 (amyloid beta precursor protein binding family A member 1)
- ARFIP1 (ARF interacting protein 1)
- ARID5B (AT-rich interaction domain 5B)
- ATF7IP (activating transcription factor 7 interacting protein)
- AURKA (aurora kinase A)
- BCAP29 (B cell receptor associated protein 29)
- BCL6 (BCL6 transcription repressor)
- BMAL1 (basic helix-loop-helix ARNT like 1)
- BTBD2 (BTB domain containing 2)
- BUB1 (BUB1 mitotic checkpoint serine/threonine kinase)
- C11orf71 (chromosome 11 open reading frame 71)
- C14orf93 (chromosome 14 open reading frame 93)
- C1QA (complement C1q A chain)
- CACNG4 (calcium voltage-gated channel auxiliary subunit gamma 4)
- CACNG5 (calcium voltage-gated channel auxiliary subunit gamma 5)
- CAPN10 (calpain 10)
- CAPZA2 (capping actin protein of muscle Z-line subunit alpha 2)
- CCDC144A (coiled-coil domain containing 144A)
- CCDC59 (coiled-coil domain containing 59)
- CCHCR1 (coiled-coil alpha-helical rod protein 1)
- CCL18 (C-C motif chemokine ligand 18)
- CCNB2 (cyclin B2)
- CENPS (centromere protein S)
- COLGALT2 (collagen beta(1-O)galactosyltransferase 2)
- CPSF7 (cleavage and polyadenylation specific factor 7)
- CREB3L1 (cAMP responsive element binding protein 3 like 1)
- CREBBP (CREB binding lysine acetyltransferase)
- CSF2RA (colony stimulating factor 2 receptor subunit alpha)
- CTSE (cathepsin E)
- CYTH1 (cytohesin 1)
- DACT1 (dishevelled binding antagonist of beta catenin 1)
- DCAF6 (DDB1 and CUL4 associated factor 6)
- DDX3X (DEAD-box helicase 3 X-linked)
- DNASE2 (deoxyribonuclease 2, lysosomal)
- DPH2 (diphthamide biosynthesis 2)
- DYRK1B (dual specificity tyrosine phosphorylation regulated kinase 1B)
- EDA2R (ectodysplasin A2 receptor)
- EID1 (EP300 interacting inhibitor of differentiation 1)
- ELAVL4 (ELAV like RNA binding protein 4)
- FLNA (filamin A)
- FLT1 (fms related receptor tyrosine kinase 1)
- GLP2R (glucagon like peptide 2 receptor)
- GPER1 (G protein-coupled estrogen receptor 1)
- HAUS5 (HAUS augmin like complex subunit 5)
- HEBP1 (heme binding protein 1)
- HIRA (histone cell cycle regulator)
- HLTF (helicase like transcription factor)
- HNF1A (HNF1 homeobox A)
- HNRNPH2 (heterogeneous nuclear ribonucleoprotein H2)
- HS3ST3A1 (heparan sulfate-glucosamine 3-sulfotransferase 3A1)
- IFFO1 (intermediate filament family orphan 1)
- IFT81 (intraflagellar transport 81)
- IGHM (immunoglobulin heavy constant mu)
- IL4R (interleukin 4 receptor)
- INPP5B (inositol polyphosphate-5-phosphatase B)
- ITGA2 (integrin subunit alpha 2)
- LAP3 (leucine aminopeptidase 3)
- LGI1 (leucine rich glioma inactivated 1)
- MMP1 (matrix metallopeptidase 1)
- NOL3 (nucleolar protein 3)
- NPEPL1 (aminopeptidase like 1)
- NPHP4 (nephrocystin 4)
- NUDT9 (nudix hydrolase 9)
- OR10J1 (olfactory receptor family 10 subfamily J member 1)
- PHC1 (polyhomeotic homolog 1)
- PKLR (pyruvate kinase L/R)
- PLS1 (plastin 1)
- PRCP (prolylcarboxypeptidase)
- RASGRF1 (Ras protein specific guanine nucleotide releasing factor 1)
- REEP4 (receptor accessory protein 4)
- RGS5 (regulator of G protein signaling 5)
- RPA1 (replication protein A1)
- RPL18 (ribosomal protein L18)
- RREB1 (ras responsive element binding protein 1)
- RRN3 (RNA polymerase I transcription factor RRN3)
- SLC3A2 (solute carrier family 3 member 2)
- SLC5A6 (solute carrier family 5 member 6)
- SMYD3 (SET and MYND domain containing 3)
- SOX11 (SRY-box transcription factor 11)
- TCF12 (transcription factor 12)
- TIPARP (TCDD inducible poly(ADP-ribose) polymerase)
- TJP3 (tight junction protein 3)
- TMEM74B (transmembrane protein 74B)
- TRIM13 (tripartite motif containing 13)
- WNT7A (Wnt family member 7A)
- WSB2 (WD repeat and SOCS box containing 2)
- ZNF451 (zinc finger protein 451)
- ZNF586 (zinc finger protein 586)
- ZWILCH (zwilch kinetochore protein)
- ZWINT (ZW10 interacting kinetochore protein)
- ZXDB (zinc finger X-linked duplicated B)
- ZXDC (ZXD family zinc finger C)

Down-regulated or lower (85):
ADAM23, ADSL, AKT1, ALX3, ANK1, ANP32E, APEH, API5, AQP1, ARF6, ARFGAP1, ARHGAP26, ARHGAP35, ASAP2, ATN1, ATP2A3, ATP2C1, ATXN7L1, BCR, BHLHE40, BICD2, C6orf62, CARMIL1, CCL18, CDHR1,
CDKN2D, CLDN7, CLINT1, CYP2R1, DBH, DKK3, DR1, EMC7, ERLIN1, FAM149B1, FAM153A, GABRP, GGCX, GPRASP3, GTF2E2, GUF1, GYG2, H2BC8, HDC, ISYNA1, KAT7, KCNJ12, KCNK5, KCNQ3, KCNS3,
KHDRBS3, KIAA0485, LHX1, LMX1B, LYRM1, MAP2K2, MAP2K4, MAP2K5, MEIS3P1, MTMR7, NBR1, NCR3, NOS3, NPC1, NPR2, NR3C1, NRL, PPWD1, PROS1, PRPF18, PRY, PTK2B, PTPRF, RAC2, SEC63,
SERPINA6, SH3BP5, SNHG20, SULT1E1, SYK, TCP10L, UGCG, ULK2, XBP1, XPNPEP2
